Compound: 5186324
Species: Homo sapiens
Database: DSigDB
Evidence: expression signature from Connectivity Map microarrays

Up in MCF7 cells (2):
- CYP1A1 (cytochrome P450 family 1 subfamily A member 1)
- CYP1B1 (cytochrome P450 family 1 subfamily B member 1)
